Organism: Rattus norvegicus
Source: Enrichr library TG GATES 2020
Set type: genes differentially expressed in rat or human cells and tissues after a compound
Resource: https://toxico.nibiohn.go.jp/english/

Genes (339):
Ugdh, Tom1l2, Pbsn, Tstd3, Cyfip2, Hmgn3, Glrx2, Cyp1a1, Tapbp, Sox7, Adamts12, Cpne8, Abcg5, Nap1l1, Gclc, Ier3, Slc13a4, Eml4, Hibch, Pklr, Anxa7, Zdhhc2, Phgdh, Hyls1, Glyctk,
Ptprf, Mcrip2, Cdc42ep1, Cep57, C1qbp, Gnmt, Akr7a3, Ipo4, Immt, Pitrm1, Ctps1, Capns1, Clec2d2l2, AKR7A5, Abcc4, Psmd14, Tom1l3, Atp1b1, Thrsp, Igll2, Sqstm1, Bhlha15, Cmc1, Aldh1a1, Acp3,
LOC290071, Mpg, Comtd1, Nnmt, Asah1, Fgl2, Inhbe, Wwc3, Me1, Phlda3, Sardh, Slc16a10, Ggt1, Plin2, Slco1a6, Rbp1, Nol3, Abhd4, Zeb2, Entpd5, Mtmr7, Pla2g12a, Ica1, Thnsl1, Tmem86a,
Cltb, Gclm, Grin2c, Cavin3, Aqp9, Ccnb1, Lgalsl, Ca5a, Srxn1, Ppl, App, Sri, Abcc3, Itga6, Dock11, H2-q7-ps1, Hlcs, Rcan2, Tle3, Creg1, Egr1, Nqo1, Slc60a2a, Cyp2j4, Adgrv1,
Cds1, Ide, Gstm3, Zfp518a, Plk2, Mlh1, Smoc1, Armc9, Igg-2a, Syne2, Wsb1, Rab30, Abcc9, Flii, Nrep, Atp2b2, Il33, Isg20, Mrpl38, Atp5if1, S1pr1, Ggt5, Abcc8, Gpcpd1, Plcxd2,
Dap, Kif26b, Hyal3, Gulo, Mif, Tbccd1, Dcakd, Gnai3, Icoslg, Eif4ebp1, Nrg1, Gstp1, LOC134484068, Gadl1, Gstt3, Serpina6, Zwint, Resp18, Nln, Tmem97, Sez6, Adgrg2, LOC102554026, Aldh1b1, Gna12,
Nfe2, Rexo2, Bud23, Tspyl4, Cyp8b1, Pcdh18, Cxadr, Hsd17b6, Onecut2, Gpt2, Vamp7, Sptan1, Prodh1, RT1-Db1, Mnd1, Fam13c, Txnrd1, Cd276, Mmgt1, Lox, Ccnb2, Olr59, Ltbp4, Upb1, Sox10,
Trib3, Sulf2, Rprm, Acyp1, Ssx2ip, Gsr, Agpat3, Psat1, Avpr1a, Cdkn3, Tmed3, Gbp2, Slc29a1, Dab1, RT1-CE16, B3galt6, Irak1, Isyna1, LOC102550606, Dusp6, Rex1bd, Krt87, Ola1, Mbp, Esm1,
Naa10, Gaa, Agxt, Cndp2, Slc35e3, Rad51b, Zpr1, Bcat2, Inhba, Gemin8, Psmd12, Asb5, Lin7a, Parp4, Ints6l, Rt1-ec2, C2cd2l, Gsta3, Yars2, H1f0, Cyp7b1, Mpzl2, Senp7, Etfbkmt, Slc17a3,
Aspg, Bhlhe40, Htatip2, Rnf126, Gldc, Fkbp11, Cul2, Gbgt1, Klhl42, Rasgef1b, Ephb6, Acsm2, Pnisr, Ca2, Ctsh, Mgst2, Fads3, Abcc2, Crem, Tsc22d1, Gstm4, Slc25a25, Glyatl2, Xpnpep2, Reep5,
Cyp3a9, Ugt2b34l1, Cystm1, Dusp1, Pter, Ephx1, Apex1, Coq5, Pfkl, Nipal2, Bkgd, Scpep1, Akr1b15, Ptprs, Cxcl9, R3hdm2, Sema4a, Jcad, Pck2, Slc34a2, Lrpprc, Tusc3, Csrp1, Abcg8, Xpot,
Nmnat3, Lgals8, Snap29, Bcl2l11, Pls3, Tmem184c, Mrpl50, Enc1, Plaat3, Fmo5, Gstp3, Epcam, Trim37, Por, Calr3, Adora2b, Zfp518b, Chchd6, Palmd, Klhl7, Snx10, Vnn1, Spmip11, Gucy1b1, Mlec,
Cryab, Cited2, Hsdl2, Pdha1, Ca3, Psmg2, Nupr1, Gstm7, Cyp4a1, Msh3, Cryl1, Rmdn2, Fech, Polr3g, Tubb4b, Arpp19, Slc6a9, Lrp3, Spin2b, Reep6, Stac3, Ugt2b1, Dctn1, Amacr, Slc16a6,
Il1b, Rbbp8, Rnd3, Inmt, Cidea, Adrm1, Plin3, Knstrn, C20h6orf136, Asns, Tmbim7, Arhgef28, Ugt2b7, Mal2

Set: 28d TCP
